RCBTB2
Homo sapiens, Harmonizome dataset LINCS L1000 CMAP CRISPR Knockout Consensus Signatures

regulator of chromosome condensation (RCC1) and BTB (POZ) domain containing protein 2. This gene encodes a protein containing two C-terminal BTB/POZ domains that is related to regulator of chromosome condensation (RCC). The encoded protein may act as a guanine nucleotide exchange factor. This gene is observed to be lost or underexpressed in prostate cancers. There is a pseudogene of this gene on chromosome 10. Alternative splicing results in multiple transcript variants. [provided by RefSeq, Nov 2013] (NCBI Entrez Gene Database, 1102)

Link: https://ncbi.nlm.nih.gov/gene/1102
Set type: gene perturbation
Association: gene-gene associations by differential expression of gene A following perturbation of gene B
Measurement: gene expression by L1000 assay

Increased expression (250):
HOPX, CXCL9, CHI3L2, CSRP3, KRT7, TFPI, ST3GAL5, HERPUD1, FABP7, SPTSSA, POSTN, MGP, XPO7, SSBP2, LMO3, SPTAN1, CHPT1, SDC2, HS2ST1, SFTPB, SELENOT, RPS4Y1, CD59, TMT1A, PEG10,
TNC, MPZL2, TSPAN6, TNS3, DNAJA3, ID1, RAD23B, PLK1, DPYD, PHACTR2, PCLAF, PLOD2, A2M, AMDHD2, COMMD10, CRIP2, FN1, SERP1, GLOD4, ITM2A, METRN, NPM3, MAOA, MAN2A1, GTF2A2,
SELENOF, FOXG1, MOCS2, RPS5, BEX1, CKS2, CXCL13, CNOT7, LTF, ARL5A, SCAMP1, APOBEC3B, MRPL13, KIF20A, PDE8B, APLP2, ARHGDIB, MRPL42, PDGFC, MELK, GGH, S100A2, FGF13, NFIB, NCK1,
CANX, RMI1, CTSH, CRYZ, IKBKE, ABHD3, TSPAN5, SCRG1, TM4SF1, ASPH, ARL6IP1, IGFBP5, EML4, RPRD1A, CHI3L1, NMD3, POLE2, CCNA2, NEK7, FGG, CCNC, CD164, F3, HHEX, MT3,
APOA2, GNAS, ACTB, SERPINA1, CNN3, GDI2, CRLF1, BAG2, ITIH2, TMEM14B, ATAD2, PGC, RBM3, EAPP, RBPMS, ADAM28, SMYD2, PITX1, CCK, IMPA2, CA2, CHMP5, FKBP1A, HACD3, SEPHS1,
MAD2L1, TRPS1, RDX, TMEM267, SRSF1, TMX1, SELENOP, SRP72, TRMT11, RSL24D1, YME1L1, TMEM230, TESC, LUM, MYBPC1, EXOC5, CD52, ATP6V1D, PAK1, TSPAN4, KRT15, RIN2, UQCRC2, NDFIP1, CTNNAL1,
SPINK2, ASGR2, PSMD10, SMARCA1, NRGN, ADK, CCL18, SPARCL1, NDUFB6, SMC2, MYL12B, SPRR1B, ID3, ZMYND11, AGT, RPA3, GRIA2, STRN3, ERH, RFTN1, ZBTB35, INSIG1, AHSG, WASHC4, SNX5,
DRC9, SRP9, CKAP2, ITGB3BP, RHOA, CXCL10, DEK, ANOS1, DLG1, UNC50, NNT, TMEM38B, SPARC, CD14, NEK2, TMEM126B, PLCB1, NRAS, SCFD1, KRT5, TBL1XR1, TUSC3, LRRC40, PCNA, PJA2,
LMO2, NDRG2, SPIB, SKP1, ABCD3, NPY1R, SPINK5, MYO1C, HDGFL3, TMPO, GLTP, GNAI3, ASPM, PEX2, PSMA3, POLR2K, ASF1A, PSD3, KRT6B, RAB1A, PAICS, SNRPB, ATG5, TAF9B, YWHAH,
DAZAP2, PRELID3B, TZMP1, WIF1, SUMO1, TAGLN2, GLUL, PRKD3, CTSB, DKK4, ASAP1, MARCHF7, EPAS1, MAPK1, MAT2B, ATP13A3, TCF4, DCTN6, ERGIC2, RACGAP1, UAP1, NPR3, SFTPD, C1RL, POT1

Decreased expression (250):
CASP10, LCN2, CHAC1, SNCA, AOC1, PDZK1IP1, HSPA2, GMPR, OLFM4, ASS1, TCN1, SCUBE2, SRC, KLK10, CDH17, NSG1, CLIC5, VNN1, ACKR3, GALNT6, KLK6, TFF1, RNF144A, MYRF, CLIP2,
BIK, ASRGL1, DACH1, C14orf132, PRUNE2, SCGB1D2, XIC, GAS6, GPR137B, RNASE1, KIAA0930, ECM1, SRPX, DEGS1, LEFTY1, TGFBR3, KLK11, SCGB2A2, QPRT, CALB1, IER5, KAZN, ATP10B, NPTX2, MDK,
CXCL1, AEBP1, ZNF423, TPBG, FIS1, SLC12A2, GUSB, LGALS3BP, ERAP2, IFI27, BHLHE41, GATA6, FEZ1, ATF3, TTC39A, SFRP4, DCN, KLK8, DNMT3A, GALC, DPEP1, WT1, ANK2, PTGER2, MMP3,
PELI1, EPS8L1, IFITM1, CEACAM5, CCL20, PLXNB2, AZGP1, PSMD4, GCNT3, TFF3, HERC5, RRAGD, PABPC4, CTBP2, IL6R, FKBP9, COL14A1, FBLN5, REG1B, HEPH, CDKN1A, EFNB2, MINK1, CYBA, SLAMF1,
PFKFB3, TPP1, MVP, NRCAM, S100A12, PHLDA3, REG1A, CLC, FRMD4B, RRS1, ABCC1, CSRP2, RTN2, COL9A2, ISYNA1, CEMIP, SEMA3C, MLPH, REG3A, PLEKHM1, STK10, RIPK4, CLGN, RAB11FIP1, TP53I3,
PIEZO1, CXCL3, EEF1A2, RABEP2, SCGB2A1, NVL, MAPKBP1, NEFH, FAM171A1, TST, GOLGA8H, PLAT, NEDD9, ALDOB, LIF, HMOX1, GARS1, PRR5, G0S2, HTRA1, SLC67A1, HSPA12A, ACP5, OGN, CAVIN1,
OLFML3, SELE, SEMA5A, PTHLH, HOXD1, RNF187, SLC7A8, SPATA20, HPSE, AKAP12, MFAP3L, CLTB, SLC6A8, FHOD3, NDRG1, MMP10, SLC44A4, ESR1, SUPV3L1, ADAMTS1, AREG, PTGER4, MUC16, SOCS2, SIDT2,
RNASET2, EGR3, MMP7, COMP, IFITM2, ASPA, BAMBI, SLC18A1, AHNAK2, CDR2L, TMPRSS2, JPT2, SFRP1, CASP1, ALOX15B, TNIP1, AGTR1, PGLS, IGF1R, SELENBP1, TRIM68, PSAT1, TSPAN15, IRX5, GBA1LP,
AUP1, CXCL12, NLRP2, LDLRAP1, GUSBP3, EHD3, CLEC11A, ERBB4, BIRC3, COPG1, BIN1, FBLN1, CUX1, AMOTL2, LYPD1, CHST15, ELF4, PNOC, ZFP36L2, COLEC12, TXNIP, P3H2, SRRT, GSTP1, SLC3A1,
TRIM36, FLNC, CAPN3, MME, TWNK, PROM1, AHCY, MISP, FABP6, TLE4, CD38, ANKRD11, ELF3, PDGFA, LAMP5, RRAD, EIF6, CELSR2, CTSD, GSTM3, ARPC1B, JAM3, TSLIG3A, C21orf91, SMTN
